Suppressing Factor Chip-Seq Dnase-Seq GSE90461 1
Mus musculus, Enrichr library RNAseq Automatic GEO Signatures Mouse

Study: GSE90461
Set type: genes differentially expressed between conditions of a GEO RNA-seq study

Up-regulated or higher (250):
Abhd3, Igf2bp2, Ros1, Spsb1, Adprh, Herc6, Abca3, Ppp1r16b, Endod1, Fam114a1, Rapgefl1, Fam234a, Rhoq, Slc38a1, Apaf1, Atp1a1, Proz, Prrc1, Abcg8, Cuedc1, Ifit3, Ssh1, Fbxo25, Gm5699, Hsd17b2,
Shroom1, Abca2, Ubd, Ms4a12, Lrch4, Lamp2, Tifa, Unc5cl, Saa1, Pgm3, Ptafr, Znfx1, Camta2, Gas6, Mocs1, Alpk1, Sema3b, Gdpd5, Pm20d1, Slc49a4, Disp1, Shisa5, Myo19, Tnk2, Mlph,
Fndc10, Rtp4, Prrx1, Eif4e3, Muc4, Armc2, Gpr55, Cyp3a44, Gemin4, Slfn5, Noxo1, Ift22, Slc35f2, Pglyrp1, Prss30, Hk2, Cyba, Muc13, Sp110, Fbxo32, Slc40a1, Acot9, Megf8, Nos2, Sphk2,
Mmp14, Acot11, Zbp1, Barx2, Abcc3, Zdhhc15, Ddx60, Slc2a2, Pbxip1, Cd38, Scamp1, Bcl9, B4galt4, Alcam, Pde9a, Fuca1, Lzts3, Ly6e, Ttyh1, Slc9d1, Casp4, Cyp1a1, Naip1, Pbx4, Gm9755,
Slc9a3, Cxcl10, Abcg5, Nfkbiz, Slc25a1, Sypl2, Helz2, C4b, Slc2a5, Sesn1, Mppe1, Ccrl2, Dao, Tead1, Ppard, Gm5431, Tlr3, Fzd4, Ocm, Mxra7, Entrep1, Pid1, Sis, Amz2, Kctd14,
Tnfrsf11a, Rnf213, Fbxo36, Sema6d, Tnfsf10, Smpdl3a, Fbp1, Dll4, Ncald, Ifi47, C2, Pdzk1, Ctsl, Dnah2, Tmem171, Mid2, Mical1, Lect2, Tspo2, Slc44a4, Gm11321, Acta1, Tha1, Tap1, Dnaaf9,
Lypd8l, Rigi, Rnf186, Nfkb2, Ptprf, Bcl9l, Fcgrt, Itpr1, Cxcl9, Klf10, Tkfc, Mov10, Dapk2, Slitrk6, Pklr, Fzd7, Trim34a, Cdc14a, Ssx2ip, Ppt1, Cd14, Slc39a4, Xaf1, Man2b2, Dio1,
Pigr, Ifi44, Sccpdh, Meltf, Arsg, Tm7sf3, Exoc3l4, Trim30a, Ccl28, Itpr3, Edaradd, Wwc2, Tgm2, Gbp6, Slc60a1, Tmt1b, Setbp1, Bcl3, Atp10b, Mmp28, Thpo, Clmn, Ceacam10, Lypd8, Ifit1bl1,
Mx2, Tmem268, Aplp2, Etv3, Zc3h12a, Cntnap1, Slc36a1, Gm5763, Sort1, Arhgap29, Reg3b, Slc2a8, Cacnb3, B3glct, Slfn2, Slc5a1, Ceacam20, Reg3g, Blnk, Mgam, Kdelr3, Clca3a2, Synpo, H6pd, Slc16a6,
Ifit2, Cd63, Furin, Tc2n, Cnnm2, Pdgfc, Dmbt1, Chic1, Lyn, Scoc, Cpq, Plekha2, Vwce, Sec22c, Cyp3a25, Sdr42e1, Mfsd2a, Pik3ap1, Paqr9, Apoc2l, 2610021A01Rik, Hdhd3, Tbcel, Ptk6, Lrp4

Down-regulated or lower (250):
1700025G04Rik, Aadac, Abhd6, AC149090.1, Acaa2, Acer1, Adgrd1, Adh1, Ak6, Akr1c12, Akr1c13, Akr1c19, Aldh1a1, Aldh1b1, Aldh3a2, Aldh8a1, Aloxe3, Alpk3, Amd1, Ano3, Anxa13, Anxa4, Aqp3, Arl13b, Atat1,
Atf4, Atg16l2, Atp8b5, B4galt6, Baat, BC005561, BC089597, Bche, Bcl2l15, Bmp8b, Ca4, Cacna1h, Cct4, Ces1d, Ces1e, Ces1f, Ces3a, Chat, Chordc1, Cln5, Cln8, Creld1, Cth, Cttnbp2, Cwh43,
Cyp2c29, Cyp2c38, Cyp2j6, Cyp4b1, Ddah1, Dennd11, Deptor, Dhrs9, Dnajb13, Dnhd1, Dusp6, Edn3, Egln3, Ehbp1, Ehf, Errfi1, Fabp2, Fabp6, Fads6, Fam222b, Fdps, Fitm2, Ftl1-ps1, Gal3st2b, Gas2l3,
Gclc, Gfod2, Gimd1, Gk5, Gm10401, Gm11318, Gm12191, Gm13394, Gm15427, Gm16867, Gm20518, Gm20605, Gm2420, Gm28374, Gm43498, Gm45038, Gm6061, Gm6254, Gm7862, Gp1bb, Gpat4, Gphn, Gsdme, Gsn, Gsta1,
Gsta2, Gsta3, Gsta4, Gsta5, Gstm1, Gstm2, Guca2a, Hexb, Hoxb13, Hps3, Hsd17b13, Hsd3b3, Hsp90ab1, Hsph1, Idh1, Igf2, Il17rc, Isx, Klf15, Kyat1, Leng1, Lgmn, Lmo4, Lrrc3, Ly6g6c,
Ly6m, Lypd1, Maob, Map3k6, Marcksl1-ps4, Mgst1, Mmd, Mroh7, Msmo1, Mt1, Mt2, Muc17, Naaa, Nat8f1, Nckap5, Ndrg1, Nipal1, Nmnat3, Nr0b2, Oas1e, Odc1, Or2m13, Pcbd1, Pcdh20, Pcna,
Pcsk9, Pde7a, Pebp1, Piga, Pisd, Plcxd2, Plekhf1, Plk2, Plk3, Plscr1, Pnliprp2, Pola2, Pou2af2, Ppara, Ppdpf, Ppia, Ppl, Ppp2r3a, Pros1, Prox1, Pmp22, Rab4a, Rap2a, Rasgrf2, Rbm12b1,
Rdh7, Reg3a, Rhebl1, Rogdi, Rpl23, Rpl36a-ps2, Sack1b, Sanbr, Cd36, Scd2, Scd4, Scin, Scp2-ps2, Sdad1, Sdf2l1, Septin5, Spic, Sfi1, Sgk1, Slc10a2, Slc13a2, Slc19a2, Slc23a1, Slc25a37, Slc25a4,
Slc28a1, Slc47a1, Slc5a4b, Slc6a18, Slc6a20b, Slc6a7, Slc7a15, Sms, Snrnp48, Sowaha, Sox4, Spred1, Spry2, Srd5a1, Svip, Syvn1, Tbc1d31, Tbc1d8, Tfrc, Tgfbr3, Tle1, Tm4sf4, Tm7sf2, Tmc7, Tmem161b,
Tnfrsf21, Traf4, Trib1, Trim38, Tsc22d2, Tspan5, Tspan8, Tstd1, Ttc4, Ttll3, Tubal3, Twf1, Ugt1a5, Ugt1a9, Ugt2b5, Usp17la, Usp35, Vopp1, Wdpcp, Wdr5, Xlr3a, Ypel2, Zfp715, Zfp942, Zfp943
